Organism: Mus musculus
Source: Enrichr library RNAseq Automatic GEO Signatures Mouse
Set type: genes differentially expressed between conditions of a GEO RNA-seq study

Up-regulated or higher (250):
9930012K11Rik, A2m, A530016L24Rik, Abca9, Abcc9, Acaca, Ackr4, Ackr5, Acsm3, Acsm5, Acta2, Adam12, Adamts2, Adamts5, Adamts9, Adcy4, Adgra2, Adgrf5, Afap1l1, Agt, Akap6, Aldh1l2, Amot, Angptl7, Ank3,
Ankef1, Ankrd55, Ankrd6, Antxr2, Anxa11, Apoo-ps, Aqp7, Arhgap42, Arhgef15, Bcam, C1qtnf9, C3ar1, Ca3, Cadm1, Cadm2, Cadps2, Cd300lg, Cdh11, Cdh2, Cdh5, Cdh7, Cfd, Cfh, Chst7, Cidec,
Clec11a, Col12a1, Col1a1, Col1a2, Col22a1, Col4a1, Col4a2, Coq10b, Cpeb1, Ctsl, Cyp2d22, Cyp2f2, Dach2, Dbp, Dcaf8l, Depdc7, Dgat2, Dmpk, Dok2, Dpep2, Dtna, Dusp10, Ece1, Ecscr, Efna5,
Ehf, Emcn, Enpep, Enpp3, Entrep1, Epb41l2, Epha2, Epyc, Fap, Fat3, Fbln2, Fbln5, Fgd5, Fgd6, Fhod3, Flrt2, Fmo1, Fstl1, Gabra3, Galnt15, Galnt2, Gas6, Gask1b, Gemin4, Gja1,
Gja4, Gm15093, Gm19026, Gm21036, Gm43191, Gm5850, Gm5913, Gm7823, Gm7902, Gnai1, Gpc1, Gxylt2, Gys1, Hbegf, Hdx, Heph, Hspa12b, Hspb7, Htra4, Ighg2b, Ighg3, Ighv6-6, Ighv9-3, Igkv17-127, Igkv4-59,
Igkv5-39, Igkv6-23, Igkv8-24, Il7, Islr2, Itga9, Itgbl1, Jag2, Junb, Kcna1, Kcnt2, Kdr, Klhl4, Ldb2, Lep, Lgals12, Lpl, Lrrn4cl, Man2a2, Mapk8ip1, Mecom, Mical2, Mlip, Mme, Mmp16,
Mmp2, Mmrn2, Mrap, Mtmr9, Myzap, Nav3, Nfatc2, Nhsl1, Nnmt, Notch4, Npnt, Nr1d1, Nr1d2, Nrp2, Nyap2, Olfml1, Olfml2a, Olfml3, Pate4, Pcdh18, Pcdhb6, Pdgfd, Pdgfra, Peak1, Per2,
Per3, Pgbd5, Pgr15l, Phldb2, Plcb4, Plcl1, Plin1, Plin4, Pnpla2, Pnpla3, Podnl1, Podxl, Podxl2, Pon1, Ppargc1b, Ppp1r12b, Ppp2r2b, Prmt8, Prune2, Ptcra, Ptpn13, Ptprb, Ptprd, Ptprs, Ptprz1,
Pxdn, Pyroxd2, Rai2, Rasip1, Rbm45, Rcbtb2, Robo2, Robo4, Rtraf-ps, Sema3b, Serpinf1, Sh3pxd2b, Shc2, She, Six6, Slc27a1, Slc28a2b, Slc35g1, Slc8a3, Slco2a1, Slfn5, Snx7, Sox17, Sp7, Speg,
Spns2, St6galnac1, Stab2, Tanc1, Tdrd5, Tdrp, Tef, Tek, Tie1, Tmcc3, Tmem119, Tmem45b, Tnc, Tnfrsf11a, Trpm4, Tspan11, Tspan17, Tspan18, Tspan7, Unc5b, Ushbp1, Wnt4, Ywhag, Zcchc24, Zmat3

Down-regulated or lower (249):
Yeats4, Btaf1, Unc119b, Bmal1, Gm21451, Fam220a, Rps27, Apol11a, Medag, Pnmt, Mrpl40, Zfp385c, Tsc22d1, GM20388, Cacybp, Lsm5, Nipa1, Apol11b, Egr3, Epb41l4a, Spin2c, Rpl36a, Klrb1a, Slc38a5, Psmg2,
Mtfr1, Rps24, Rps13-ps2, Dhx58, Hbq1b, Abcg4, Slc27a3, Vwa1, Stard10, Bnip3l, Bacc1, Cd209f, Znrd2, Adrb2, Xpo7, Bbs12, Cd82, Epc2, Rce1, Actr6, Etv4, Gpr37l1, Trim10, Cmas, Sowaha,
Baiap2l1, Rpl13-ps6, Pycr2, Dtx3, Rpl13a, Prdx4, Snca, Sec61g, Arl4a, Ighv10-3, Tmcc2, Cep85, Lbhd2, Fbxo7, Ide, Slc25a37, Usp15, Tafa5, Tcfl5, Scn1a, Vmn2r34, Wwp2, Plac9, Hbb-bs, Mrpl52,
Bcl9l, Spire1, Uros, Pdzk1ip1, Creg1, Traf4, Bbs4, Rpl27, Tmem169, Ihh, Sarnp, Prps1, Sertad4, Rbm38, Bmp7, Cxcl9, Znhit6, Kel, Ppox, Ifit3b, Spon2, Rps27a, Nf1, Aldh1a7, Cemip,
Chst10, Rfc4, Foxo3, Rpl21, Tmem9, Id2, Serpina1a, Gpr75, Ddi2, Evi5, Hectd4, Rps21, Minpp1, Sap25, Hbb-bt, Ptpn20, Rpl31-ps8, Rplp2, Exosc1, Nrip3, Cstdc4, Agtr1a, G430095P16Rik, Ddb2, Bloc1s5,
Rnf8, Ppp1r36, Orc6, Gm4294, Rsad2, Paqr9, Smim8, Pttg1, H3f3c, Etnk2, Gm2810, Bptf, Fgfrl1, Med12, Ltb, Snph, Serpinb9, Col27a1, Nags, Mcoln2, Slfn14, Rps5, Gm16867, Otoa, Rpa3,
Clock, Plat, Dyrk3, Dio2, Rpl24, Epsti1, Rp9, Tmem254, Tg, Wscd2, Isy1, Trappc2l, Josd2, Gm6176, Ppp2r5b, Hbq1a, Isg15, I830077J02Rik, Gm6741, Snrpd2, Ruvbl1, Vamp5, Slfn4, 1810010H24Rik, Cetn3,
Art4, Fgfbp3, Vmn2r-ps42, Banp, Gm7206, Serpina1c, Tpst1, Wnt16, Cldn13, Olfm4, Wbp4, Ube2l6, Meaf6, Nr3c2, Dync2h1, Dck, Trim46, Rab43, Gm11914, Serpina1d, Dhrs13, Ociad1, Tpcn1, Wsb1, Dntt,
Bcl2l1, Serpina6, Gdf10, Rgs1, Mpzl2, Rps27a-ps3, Timm8a1, Zfp438, Rps14, Gm21983, Gm15712, Hba-a2, Snx15, Gps2, Bpgm, Pgk1-rs7, Bag2, Phyhip, Chadl, Rps10, Hsp90aa1, Ube2e3, Mall, Mns1, Dnajc10,
R3hdml, Wdr76, Gm6542, Angptl4, Fhdc1, Hba-a1, Them6, Inhca, Pura, Cdr2, Col15a1, Bmyc, Tmem60, Cry2, Dennd6b, Gde1, Card19, Gria1, Spaar, Psmg3, Isg20, Mboat2, Mif4gd, Apol8

Set: Genome-Wide Cry2-Ko Articular Cartilage GSE132894 1
Study: GSE132894
